Set: Roflumilast
Species: Homo sapiens
Database: Harmonizome dataset DeepCoverMOA Drug Mechanisms of Action
Link: https://pubchem.ncbi.nlm.nih.gov/compound/449193
Set type: drug perturbation
Association: gene-small molecule associations by differential expression of gene following small molecule perturbation
Measurement: protein expression by mass spectrometry

High expression (100):
BACH2, BAHCC1, FTL, SBSN, WHAMM, NR1D2, NR4A1, PIP, SEMA3B, TBX3, PHLDA3, PDE7A, NR3C1, DDX60L, CMC4, TMT1A, MEGF6, CPE, TUB, IFT70B, CDK18, CYP24A1, PAFAH1B2, SEMA3C, KMT2B,
ADAMTS7, TRMO, DENND5B, IFIT1, ERBB3, WDR5B, PDIK1L, PTGES, ASB1, CHRD, CD55, FOXC1, CASP9, RNF19B, NHS, WIPI1, ARG2, COA4, GRHL1, F8, ABHD14A, CMIP, SYTL2, GALNT18, ATP23,
CD320, TFPI, ZNF611, NRIP1, PLEKHA2, HOXA10, ZCCHC24, ALDH3B1, ZNF503, TEN1, STK40, IFI30, PDLIM3, ZC3H6, DHRS3, IFIT3, TSC22D4, TJP3, RBM47, ZNF226, ADGRG6, KYAT1, CNTLN, KLHL17, VWA1,
GDF15, ZNF700, APLF, SLC16A10, TMEM131L, VWA5A, FAM171A2, CHMP1B, CCPG1, TRIM9, ZNF100, ADCK1, BAIAP3, MINDY2, DENND4B, ANKLE1, GRAMD4, ANK2, OASL, ABHD3, MAN1A1, ISG15, CFAP410, ATXN1L, LCORL

Low expression (100):
- POF1B (POF1B actin binding protein)
- RAB11FIP4 (RAB11 family interacting protein 4)
- SERPINE1 (serpin family E member 1)
- PDE4B (phosphodiesterase 4B)
- CHST7 (carbohydrate sulfotransferase 7)
- COL17A1 (collagen type XVII alpha 1 chain)
- TRIB3 (tribbles pseudokinase 3)
- CR2 (complement C3d receptor 2)
- TSPAN5 (tetraspanin 5)
- DEPDC7 (DEP domain containing 7)
- ALOXE3 (arachidonate epidermal lipoxygenase 3)
- SYNE4 (spectrin repeat containing nuclear envelope family member 4)
- KCNN4 (potassium calcium-activated channel subfamily N member 4)
- BSN (bassoon presynaptic cytomatrix protein)
- BMP8A (bone morphogenetic protein 8a)
- SPRY4 (sprouty RTK signaling antagonist 4)
- ENC1 (ectodermal-neural cortex 1)
- BCAR3 (BCAR3 adaptor protein, NSP family member)
- FOSL1 (FOS like 1, AP-1 transcription factor subunit)
- ZNF142 (zinc finger protein 142)
- SLC20A1 (solute carrier family 20 member 1)
- SOCS2 (suppressor of cytokine signaling 2)
- GAS6 (growth arrest specific 6)
- SEMA7A (semaphorin 7A (JohnMiltonHagen blood group))
- ZNF3 (zinc finger protein 3)
- WNT16 (Wnt family member 16)
- GPATCH4 (G-patch domain containing 4 (gene/pseudogene))
- PPP1R15A (protein phosphatase 1 regulatory subunit 15A)
- GLMP (glycosylated lysosomal membrane protein)
- SLC25A26 (solute carrier family 25 member 26)
- F3 (coagulation factor III, tissue factor)
- ABLIM3 (actin binding LIM protein family member 3)
- BTBD7 (BTB domain containing 7)
- SLC38A2 (solute carrier family 38 member 2)
- TMEM64 (transmembrane protein 64)
- MGLL (monoglyceride lipase)
- ABHD15 (abhydrolase domain containing 15)
- JUNB (JunB proto-oncogene, AP-1 transcription factor subunit)
- RPLP1 (ribosomal protein lateral stalk subunit P1)
- LAMC2 (laminin subunit gamma 2)
- H1-4 (H1.4 linker histone, cluster member)
- HGH1 (HGH1 cochaperone)
- ANKRD13B (ankyrin repeat domain 13B)
- METRNL (meteorin like, glial cell differentiation regulator)
- NAV3 (neuron navigator 3)
- NKAPD1 (NKAP domain containing 1)
- RBPJL (recombination signal binding protein for immunoglobulin kappa J region like)
- KCTD6 (potassium channel tetramerization domain containing 6)
- H1-0 (H1.0 linker histone)
- AXL (AXL receptor tyrosine kinase)
- ADAM19 (ADAM metallopeptidase domain 19)
- ARL4D (ARF like GTPase 4D)
- IL13RA1 (interleukin 13 receptor subunit alpha 1)
- BNIP2 (BCL2 interacting protein 2)
- POLR1G (RNA polymerase I subunit G)
- CRTC2 (CREB regulated transcription coactivator 2)
- TRIB1 (tribbles pseudokinase 1)
- ANKRD10 (ankyrin repeat domain 10)
- ITGA6 (integrin subunit alpha 6)
- ALG3 (ALG3 alpha-1,3- mannosyltransferase)
- ZNF567 (zinc finger protein 567)
- CRIM1 (cysteine rich transmembrane BMP regulator 1)
- CMC1 (C-X9-C motif containing 1)
- ARL6IP4 (ARF like GTPase 6 interacting protein 4)
- ANO1 (anoctamin 1)
- H1-5 (H1.5 linker histone, cluster member)
- TNFRSF10D (TNF receptor superfamily member 10d)
- CCND3 (cyclin D3)
- FAU (FAU ubiquitin like and ribosomal protein S30 fusion)
- HMGA2 (high mobility group AT-hook 2)
- CPA4 (carboxypeptidase A4)
- C19orf44 (chromosome 19 open reading frame 44)
- ZNF576 (zinc finger protein 576)
- SLC23A2 (solute carrier family 23 member 2)
- NRP1 (neuropilin 1)
- CAV1 (caveolin 1)
- TIAM1 (TIAM Rac1 associated GEF 1)
- IER2 (immediate early response 2)
- AGPAT4 (1-acylglycerol-3-phosphate O-acyltransferase 4)
- NKAP (NFKB activating protein)
- AEN (apoptosis enhancing nuclease)
- PRMT6 (protein arginine methyltransferase 6)
- ZNF600 (zinc finger protein 600)
- EYS (EGF-like photoreceptor maintenance factor)
- ARL13B (ARF like GTPase 13B)
- SRGAP3 (SLIT-ROBO Rho GTPase activating protein 3)
- PXN (paxillin)
- ATP6V0D1 (ATPase H+ transporting V0 subunit d1)
- RHOBTB3 (Rho related BTB domain containing 3)
- PABIR2 (PABIR family member 2)
- CST6 (cystatin E/M)
- BCL2L1 (BCL2 like 1)
- SATB1 (SATB homeobox 1)
- TSTD1 (thiosulfate sulfurtransferase like domain containing 1)
- SESN2 (sestrin 2)
- FAM133B (family with sequence similarity 133 member B)
- ZBTB20 (zinc finger and BTB domain containing 20)
- GALNT5 (polypeptide N-acetylgalactosaminyltransferase 5)
- PLAUR (plasminogen activator, urokinase receptor)
- TNFRSF10B (TNF receptor superfamily member 10b)
